CPC005 VCAP 24H-rhodomyrtoxin-10.0
Homo sapiens, Enrichr library LINCS L1000 Chem Pert

Set type: genes differentially expressed after treatment with a drug or compound
Resource: https://clue.io/

Up-regulated or higher (13):
- CBFA2T2 (CBFA2/RUNX1 partner transcriptional co-repressor 2)
- BNIP3 (BCL2 interacting protein 3)
- CLPX (caseinolytic mitochondrial matrix peptidase chaperone subunit X)
- ARHGAP28 (Rho GTPase activating protein 28)
- DSG2 (desmoglein 2)
- ARL4A (ARF like GTPase 4A)
- NOTCH1 (notch receptor 1)
- CACYBP (calcyclin binding protein)
- NAXD (NAD(P)HX dehydratase)
- CA12 (carbonic anhydrase 12)
- DLGAP1 (DLG associated protein 1)
- ABL1 (ABL proto-oncogene 1, non-receptor tyrosine kinase)
- B9D2 (B9 domain containing 2)

Down-regulated or lower (7):
- ADD3 (adducin 3)
- ALPG (alkaline phosphatase, germ cell)
- CALU (calumenin)
- CEP85 (centrosomal protein 85)
- FAM234B (family with sequence similarity 234 member B)
- L1CAM (L1 cell adhesion molecule)
- PRKG1 (protein kinase cGMP-dependent 1)
